Organism: Homo sapiens
Source: Enrichr library RNAseq Automatic GEO Signatures Human
Set type: genes differentially expressed between conditions of a GEO RNA-seq study

Up-regulated or higher (250):
AC009060.1, ACTA2, ADAM15, ADAMTS1, ADM, AGRN, AJUBA, ANXA1, AOX1, ARRDC4, B4GALT1, BCL2, BCL2L1, BLCAP, BMERB1, BST2, C1RL, CA11, CA12, CALD1, CARD10, CASP7, CBX6, CCDC80, CCN1,
CCN2, CCN3, CD163L1, CD164, CDK14, CEBPD, CEND1, CITED4, CMPK2, COL3A1, CTHRC1, CTNNBIP1, CYP1B1, DCUN1D3, DDX60L, DENND2A, DHRS2, DHX58, DNAJC6, DTX3L, DUSP4, DYNLL2, EFNA5, ELFN2, ELK4,
EMC6, EMP1, EPSTI1, ETV1, FAM110B, FHL2, FJX1, FOXP4, FRAT2, FTL, FUZ, FZD8, GANAB, GBP1, GBP3, GDF15, GEM, GJA5, GPR162, H1-0, H2AC25, H2AC6, H2BC12, H2BC12L, H2BC21,
H2BC5, HABP4, HDAC9, HELZ2, HERC5, HERC6, HLA-B, HLA-C, HMOX1, IER3, IFI27, IFI27L2, IFI35, IFI44, IFI44L, IFI6, IFIH1, IFIT1, IFIT2, IFIT3, IFIT5, IFITM1, IFITM2, IFITM3, IGFBP3,
IRF7, IRF9, ISG15, JPH2, KCNAB2, KCNK2, KLHDC3, LAMA2, LAP3, LGALS3BP, LPCAT1, LRCH2, LY6E, MAFB, MAFF, MARCHF4, MARCKS, MED11, MEIS3, MESD, MEX3D, MMP1, MMP3, MR1, MT1E,
MTM1, MTSS2, MX1, NALF1, NCOA7, NEURL1B, NPR3, NR2F1, NT5E, OAS1, OAS2, OAS3, OGFR, OPN3, PADI3, PALM3, PARP10, PARP12, PARP9, PCK2, PCYOX1L, PDE7A, PDLIM3, PELI1, PFKL,
PHC2, PITX1, PLCD1, PLEKHA2, PLEKHA4, PLEKHA6, PLSCR1, PLSCR4, PLXDC1, POU2F2, PPP1R18, PRAME, PRMT6, PRR16, PRRX1, PSKH1, PSMB8, PSMB9, PTGER4, PTGIS, PTGR3, RAB39B, RAD23A, RBCK1, RBMS3,
RCAN1, RDH10, RGS19, RGS5, RHOBTB2, RIGI, RIMS2, RIN2, RND3, RPIA, RRAS, RSAD2, S1PR1, SAMD9, SAMHD1, SCG2, SDC2, SDC4, SERPINB7, SESN2, SGK1, SHFL, SHISA5, SHOX2, SLC15A3,
SLC33A2, SNAI2, SNAPC1, SP100, SP110, SPRYD3, STAC, STAT1, STAT2, STK40, STX12, SYNC, SYS1-DBNDD2, SYT11, TAGLN, TAP1, TBC1D10B, TBC1D9, TLR3, TM4SF1, TMEM198B, TOMM34, TOP1, TPM4, TRAPPC6A,
TREX1, TRIB2, TRIB3, TRIM56, TRIM69, TRIOBP, TRPC4, TSC22D2, TUFT1, TXNIP, UBE2L6, USP18, VSTM2L, VXN, WIPI1, XAF1, ZCCHC3, ZDHHC7, ZNF426, ZNF45, ZNF525, ZNF629, ZNF702P, ZSCAN18, ZSWIM9

Down-regulated or lower (250):
AC240274.1, ACBD3, ACTB, ADAM10, ADO, AGFG1, AK4, ALDH9A1, AMMECR1, ANLN, API5, APLP2, ARHGAP11A, ARL1, ARL6IP6, ARPP19, ASPH, ATP11C, ATP6AP1, AURKA, BCAR3, BMAL2, BMP2K, BMP7, C1orf21,
C1QTNF1, CACNA2D1, CAPN7, CBR1, CBY1, CC2D1B, CCDC85C, CCNE2, CCNJ, CCSAP, CD2AP, CD82, CDC34, CDC42SE2, CELSR2, CEP97, CFAP97, CHMP7, CHP1, CLASP2, CLCN3, CLDND1, CNOT6, COL4A5, CPM,
CPSF2, CRK, CSNK1A1, CSPG4, DCBLD2, DCK, DDIT4, DEPDC1B, DEPP1, DHCR7, DIABLO, DSN1, EDEM3, EFR3A, EIF2S3, EIF4G2, EIF5, EMC1, EMC7, EML4, ERBIN, ERRFI1, FADS1, FADS2, FAM199X,
FBLN2, FBXO21, FBXW11, FDFT1, FERMT2, FKBP14, FKBP9, FNTB, GALNT2, GALNT7, GFPT2, GJA1, GLA, GNPTAB, GOLM1, GPAT3, GSR, HDAC2, HES6, HIPK3, HMGN4, IDH1, IFNAR1, IL13RA1, IMMT,
INIP, ITGA3, ITGA4, ITGA6, ITGAV, ITPK1, JADE3, JAM3, JMJD6, KAT7, KIAA0319L, KIAA1191, KIF3A, KIF4A, KIF5B, KLHL5, KPNA2, KPNA6, LARS1, LITAF, LOX, LPGAT1, LY6K, MAD2L1, MAGT1,
MAN1A2, MAN2A1, MAPK8, MCFD2, MCM4, MEF2A, MET, MGAT4B, MIGA1, MMGT1, MTCH1, MTMR9, MXRA7, MYBL1, NACC1, NCEH1, NDFIP2, NEDD4, NFE2L3, NRM, NSDHL, NXPE3, OCRL, OTUD4, OTUD6B,
PA2G4, PAICS, PAK4, PAQR3, PCSK9, PDIA6, PEX2, PFKM, PIGA, PIK3CB, PIM2, PITPNA, PLPPR3, POLR3G, PON2, PPP2CB, PPP2R1B, PRC1, PRKCI, PRMT1, PSMB5, QSER1, RAB10, RAB11FIP1, RAB12,
RAB18, RAB21, RACGAP1, RAP1B, RHEB, RIPOR1, RNF14, RP11-438J1.1, RPL10, RRM2B, RXRA, S1PR3, SCAF4, SCARB2, SCD, SCP2, SCYL2, SELENOT, SEMA3C, SERPINE2, SFT2D2, SGPL1, SH3GLB1, SIRT7, SKP2,
SLC25A13, SLC26A2, SLC35B4, SLC39A10, SLC49A4, SLC4A7, SLC7A6, SLCO4A1, SNN, SORT1, SPON2, SPRING1, SSX2IP, STARD3NL, STARD4, STAT3, STEAP3, TENT5A, TFAM, TIPE1, TM9SF3, TMED10, TMED5, TMEM158, TMEM167A,
TMEM181, TMEM184C, TNFRSF1A, TP53INP1, TP53INP2, TRIM47, TSPAN14, TSPAN3, TUBB2A, TUBB3, TUBGCP4, UBE3C, UBQLN1, UBXN2B, UXS1, VAMP3, VBP1, WASF3, WASL, YWHAE, YWHAG, YWHAZ, ZCCHC17, ZDHHC21, ZNF395

Gene list: Sirt7 Antagonizes Tgf-Β Inhibits GSE99596 1
Study: GSE99596
